Fingolimod (hydrochloride)_SHP-77
Homo sapiens, Harmonizome dataset Tahoe Therapeutics Tahoe 100M Perturbation Atlas

Fingolimod (hydrochloride) perturbation in SHP-77 cell line (Tahoe Therapeutics)

Set type: drug perturbation
Association: gene-drug perturbation associations by differential expression of gene following drug perturbation
Measurement: gene expression by RNA-seq

Increased expression (100):
- HSP90AA1 (heat shock protein 90 alpha family class A member 1)
- RPS6 (ribosomal protein S6)
- EGR1 (early growth response 1)
- RPS2 (ribosomal protein S2)
- FTL (ferritin light chain)
- ERRFI1 (ERBB receptor feedback inhibitor 1)
- RPL11 (ribosomal protein L11)
- DSTN (destrin, actin depolymerizing factor)
- REV3L (REV3 like, DNA directed polymerase zeta catalytic subunit)
- NOP58 (NOP58 ribonucleoprotein)
- FTH1 (ferritin heavy chain 1)
- CENPF (centromere protein F)
- POTEF (POTE ankyrin domain family member F)
- ADGRL2 (adhesion G protein-coupled receptor L2)
- IGFBP2 (insulin like growth factor binding protein 2)
- PITPNM2 (phosphatidylinositol transfer protein membrane associated 2)
- RPS19 (ribosomal protein S19)
- PPP2R2A (protein phosphatase 2 regulatory subunit Balpha)
- ATP8B1 (ATPase phospholipid transporting 8B1)
- SNU13 (small nuclear ribonucleoprotein 13)
- SREBF2 (sterol regulatory element binding transcription factor 2)
- TPM4 (tropomyosin 4)
- PSMA7 (proteasome 20S subunit alpha 7)
- VEGFA (vascular endothelial growth factor A)
- RPL17-C18orf32 (RPL17-C18orf32 readthrough)
- RABGEF1 (RAB guanine nucleotide exchange factor 1)
- PTMA (prothymosin alpha)
- KDM2A (lysine demethylase 2A)
- HDAC9 (histone deacetylase 9)
- NDRG1 (N-myc downstream regulated 1)
- RNF19A (ring finger protein 19A, RBR E3 ubiquitin protein ligase)
- BNIP3 (BCL2 interacting protein 3)
- CHST11 (carbohydrate sulfotransferase 11)
- FHIP1A (FHF complex subunit HOOK interacting protein 1A)
- FOSB (FosB proto-oncogene, AP-1 transcription factor subunit)
- TOX (thymocyte selection associated high mobility group box)
- SINHCAF (SIN3-HDAC complex associated factor)
- JAM3 (junctional adhesion molecule 3)
- PPDPF (pancreatic progenitor cell differentiation and proliferation factor)
- VCL (vinculin)
- CYB5R3 (cytochrome b5 reductase 3)
- FAM13A (family with sequence similarity 13 member A)
- WSB1 (WD repeat and SOCS box containing 1)
- P4HA1 (prolyl 4-hydroxylase subunit alpha 1)
- ATP5F1B (ATP synthase F1 subunit beta)
- PTPN12 (protein tyrosine phosphatase non-receptor type 12)
- TSC22D2 (TSC22 domain family member 2)
- EIF4G1 (eukaryotic translation initiation factor 4 gamma 1)
- PFKFB4 (6-phosphofructo-2-kinase/fructose-2,6-biphosphatase 4)
- SNAP25 (synaptosome associated protein 25)
- SNX3 (sorting nexin 3)
- TAF1D (TATA-box binding protein associated factor, RNA polymerase I subunit D)
- RPL21 (ribosomal protein L21)
- PPDPFL (pancreatic progenitor cell differentiation and proliferation factor like)
- RPL7 (ribosomal protein L7)
- CD24 (CD24 molecule)
- TRA2A (transformer 2 alpha homolog)
- FBXO41 (F-box protein 41)
- S100A9 (S100 calcium binding protein A9)
- PAICS (phosphoribosylaminoimidazole carboxylase and phosphoribosylaminoimidazolesuccinocarboxamide synthase)
- GNL3 (G protein nucleolar 3)
- RPL38 (ribosomal protein L38)
- HSPB1 (heat shock protein family B (small) member 1)
- COX7C (cytochrome c oxidase subunit 7C)
- KMT2E (lysine methyltransferase 2E (inactive))
- MSN (moesin)
- SENP6 (SUMO specific peptidase 6)
- SERF2 (small EDRK-rich factor 2)
- MAP4K5 (mitogen-activated protein kinase kinase kinase kinase 5)
- BAZ2A (bromodomain adjacent to zinc finger domain 2A)
- BCLAF1 (BCL2 associated transcription factor 1)
- TRA2B (transformer 2 beta homolog)
- U2SURP (U2 snRNP associated SURP domain containing)
- SSBP2 (single stranded DNA binding protein 2)
- HMGA1 (high mobility group AT-hook 1)
- VKORC1 (vitamin K epoxide reductase complex subunit 1)
- ILF2 (interleukin enhancer binding factor 2)
- PABPC1 (poly(A) binding protein cytoplasmic 1)
- GATAD2B (GATA zinc finger domain containing 2B)
- BHLHE40 (basic helix-loop-helix family member e40)
- SMIM44 (small integral membrane protein 44)
- RBM3 (RNA binding motif protein 3)
- ATF4 (activating transcription factor 4)
- HSPD1 (heat shock protein family D (Hsp60) member 1)
- CST3 (cystatin C)
- KDM5B (lysine demethylase 5B)
- CITED2 (Cbp/p300 interacting transactivator with ED-rich tail 2)
- BPNT2 (3'(2'), 5'-bisphosphate nucleotidase 2)
- RGS2 (regulator of G protein signaling 2)
- RBPJ (recombination signal binding protein for immunoglobulin kappa J region)
- HILPDA (hypoxia inducible lipid droplet associated)
- PRPF40A (pre-mRNA processing factor 40A)
- NPAS4 (neuronal PAS domain protein 4)
- DNAJC8 (DnaJ heat shock protein family (Hsp40) member C8)
- GNAS (GNAS complex locus)
- RPS16 (ribosomal protein S16)
- MALT1 (MALT1 paracaspase)
- CDKN2A (cyclin dependent kinase inhibitor 2A)
- PNN (pinin, desmosome associated protein)
- PIGT (phosphatidylinositol glycan anchor biosynthesis class T)

Decreased expression (100):
PDE10A ENO1 VGF SGIP1 TENM1 RPS27A LOC112694756 UBC HSP90AB1 GPC6 ADARB2 EEF2 NALF1 RIMS2 SMYD3 HSPA5 NRG1 PRKDC CTNNA1 EIF4A1 GAPDH MDGA2 HNRNPA2B1 MCL1 PDE4D
ARL6IP1 STC1 PEG10 CAMTA1 MYCBP2 PCSK1 NAP1L1 PTPRN2 TENT5A NCKAP5 CHGB PDE4B INHBA PDIA6 ANKRD17 ASPH KIF26B AGAP1 ARB2A SFPQ GRIK1 RAD21 CNTNAP2 PCBP3 FGF14
PITPNC1 RPL23 RORA MYH9 RTN4 HUWE1 SDK1 GDAP1 TOP2A MBNL2 YWHAE NBAS TNKS RPL4 AP1S3 PELI2 IFI6 RB1CC1 CDC42BPA PCBP2 DNAJC5 RERE DYNC1H1 DIP2C ST18
APP PLCB1 IGF1R CAMK1D PGK1 DGKD RALGAPA2 SMC1A EFNA5 CANX GBE1 HNRNPH1 PJA2 UGGT2 PTK2 USP9X RNF144A MARCHF6 LIMCH1 DOCK5 UMAD1 DST ZC3H12B PTCHD4 DPYSL3
